Gene set: CPC013 HT29 6H-hy-50877-10.0
Species: Homo sapiens
Database: Enrichr library LINCS L1000 Chem Pert
Set type: genes differentially expressed after treatment with a drug or compound
Resource: https://clue.io/

Up-regulated or higher (29):
ADH5, CRISP3, ABL1, CBFA2T2, ELAVL4, TRIM13, LOXL1, DLGAP4, ARHGAP28, SPATA6, CR2, NAXD, CCL18, COQ8A, GPR12, CLCN7, CRISP1, BATF, ASB4, CA12, DSG2, CFAP45, EP400, NOTCH1, CACYBP,
C14orf93, PROS1, CROCC, DLGAP1

Down-regulated or lower (13):
ATP2A3, ATP6V0A1, BCLAF1, CD163, COCH, GAPVD1, GGCX, ITM2B, NPM1, PRPF18, PSG1, SNHG20, SYNRG
